# Cell-essential genes in 786-O

Organism: Homo sapiens
Source: BioGRID ORCS
Library: Avana (CRISPRn, knockout, Cas9)
Format: Pool, negative selection
Genes scored: 17670
Analysis: CERES
Hit criterion: Score.2 (FDR) < 0.05
Study: Meyers RM (2017), PMID 29083409

To identify gene hits at an FDR < 0.05, ORCS estimated FDRs for the CERES Avana dataset using customized gold-standard positive and negative sets of genes. The custom positive set included genes essential in at least 90% of cell lines in both the CERES Avana dataset (PMID:29083409) and the 10 lines included in Bertomeu et al. (PMID:29038160). The custom negative set included genes essential in zero cell lines from one of the two datasets and in <=10% of the other dataset.

Hits (2098):
RAN, POLR2L, SNRPD1, PSMB3, BUB3, PSMA3, VPS25, RRM2, SS18L2, SARS1, CCT3, ESPL1, RPL12, PSMA6, POLR1C, EEF2, PSMD7, SNRNP200, YRDC, CDC123, RFC3, TRMT112, AIRIM, EIF2S1, WDR82,
FAU, ATP6V1B2, GINS2, RUVBL1, RPL23, SNRPB, DBR1, KIF11, ATP6V0C, UTP4, TXNL4A, CDC16, SNRPF, UTP15, RPP21, COPB1, COPG1, PSMA1, POLR3A, KPNB1, FARSB, RNGTT, RPS29, TBC1D3C, RACK1,
PSMD14, CDK7, DYNLRB1, RPS20, PPWD1, RPS11, PCNA, YARS1, PSMB5, SRSF2, ETF1, CDC45, MAK16, SF3A1, DDB1, SMU1, WDR43, LSM2, POLR2I, RPL11, POLE2, RRM1, PRPF19, GINS1, MASTL,
MMS22L, RPLP2, CHAF1B, NCBP2, RUVBL2, PRPF8, OSGEP, SPC24, THAP1, TUBB, PHF5A, DPAGT1, LRR1, WEE1, COPA, ATP6V1F, SNAPC1, RPS13, MYC, CIAO1, PRPF31, POLR3H, SAE1, CDK1, CDCA8,
LTO1, TIMM10, RBM22, AARS1, LUC7L3, PDCD2, RPL37, DTYMK, SNAPC5, POLR1A, POLR2E, DNAJC9, PDRG1, CCT4, PELP1, TINF2, HNRNPK, SFPQ, ANAPC11, PFDN2, SOD1, CDC5L, VCP, ANKLE2, RPL4,
POP5, RABGGTA, WDR18, DNAJC17, POLR2A, ATP6V1A, INTS11, EIF4A1, PSMB4, PRELID1, FBL, XAB2, DDX56, RPL24, BRF2, MIS18A, SF1, NEDD1, RPL10A, SNRPA1, NEDD8, SF3A2, PSMA7, RPS6, KARS1,
TOP2A, CDC27, DDX49, RSL24D1, SF3B4, CLNS1A, NUDT21, PSMB6, PAFAH1B1, ALDOA, NIP7, DUT, RPL27, POLD3, TRNT1, WDR77, DHX37, TCP1, RPS16, MTREX, CFLAR, MED8, MED11, RPL8, PCBP2,
CIAO3, TIMELESS, POLR2J, SEPHS2, CHMP6, ALG11, ARL2, GUK1, RPL19, PSMA2, EIF3B, SDE2, POLR3B, SUPT6H, SNRPD2, NACA, SYS1, RPS9, LYRM4, PPP1R12A, TTC27, NARS1, DTL, MTOR, COPB2,
EXOSC8, SRSF7, EIF4A3, EIF2B3, UFM1, DONSON, EIF5, EMC3, MED30, TARS1, RPP40, CSNK2B, RPL18, PUF60, INTS9, NSF, POLR3K, POLE, TBC1D3H, UBTF, NELFB, RFC2, PELO, SNRPE, CDC23,
RPL14, TRIAP1, DDX47, GPN1, TSR1, XRCC6, USP5, CHEK1, NOP2, RPS17, SBDS, RPS3, TRAPPC3, QARS1, RAE1, LONP1, PWP2, POLR2C, ATP2A2, ATP6V0B, DYNC1H1, RBM14, COPE, DDX54, ZPR1,
GPN2, U2AF1, INTS3, UBL5, DAD1, WDR74, CAPZB, TUT1, MCM2, DDX55, HNRNPH1, ELP5, HSPA9, U2AF2, SNU13, CTCF, TUBGCP2, GEMIN5, NFS1, RBM25, RPL7, SF3B3, RPL32, AURKB, COPZ1,
MCM5, SRSF11, XPO1, RPL9, SPOUT1, BUD31, POLR2B, EIF3A, RPS15A, EIF1AD, CCNA2, NRDE2, TAF1C, AFG2B, EIF3G, FEN1, GGPS1, PPP2R1A, TRAPPC1, YARS2, RCC1, SCAP, PSMG4, CCT2, PGD,
TRRAP, PRPF38A, CWC22, MTBP, CDC7, PSMA5, RPS25, PLK1, NAA50, HAUS5, CLTC, TFRC, BIRC5, CARS1, SCFD1, VMA22, SNW1, RPLP0, ZMAT2, NOP58, ARIH1, BUB1B, ALG2, NOC3L, ARCN1,
HINFP, RPA1, SSU72, ATP6V1G1, DHX8, MNAT1, EFTUD2, ATP1A1, PRMT1, EIF3CL, SF3B5, RAD9A, ZNHIT2, RBM8A, DHX33, RPAIN, HEATR1, RSL1D1, TAMM41, MARS1, SRSF3, URB1, ISCU, SF3B1, MDN1,
TRAPPC11, HYOU1, METTL16, PMPCA, XRN2, CRNKL1, HNRNPU, TBCB, WDR55, H3C15, BUD23, RABGGTB, BYSL, NOL6, PDCD11, IMP3, PRC1, ELP6, GAPDH, NCAPG, MIS18BP1, PRIM1, TONSL, COPS5, MCM7,
DDX10, PSMC3, SEC61A1, SUPT5H, PPA1, NOL9, EIF3I, DCTN5, CIAO2B, CHD4, TXNRD1, RNPC3, CPSF1, SNRPG, NAA15, IARS1, CDIPT, DYNC1I2, RPL3, RPL17, POLR2D, GTF2B, RPL27A, NOL10, PPP4C,
SEH1L, PFDN6, RRP12, MLST8, CPSF4, NCAPD3, COG3, NOP16, CNOT3, NUP85, CLP1, PPP1R8, TMA16, SMC2, ERH, ELL, MARS2, NOP56, XRCC3, RPS18, PSMA4, WNK1, SEC13, YKT6, ECT2,
DHX15, CHMP2A, SLC39A7, WBP11, NMD3, TRAPPC4, SEPSECS, CNIH4, DDX41, MVK, ARMC7, DNM2, RPS23, NOC4L, CHMP5, NIFK, PRPF38B, CENPK, RPS19, ELP3, FERMT2, SRBD1, EXOSC6, NVL, SENP6,
MRPL21, EIF3M, NOP10, GPN3, SBNO1, RRS1, PRMT5, PABPN1, HNRNPC, PAK1IP1, ACTL6A, RPS28, RNMT, UBE2N, INTS4, UTP20, EIF2B2, ZNF207, FNTB, DDX42, VARS1, TTI2, DPH3, PKM, GTF2A2,
CCND1, SNRNP25, RPL31, WDR7, HNF1B, AK6, ECD, TNPO3, DCTN6, YJU2, GSPT1, SNAPC3, TAF6, WDR5, PPP2CA, FCF1, IMP4, TICRR, HSPE1, WARS1, UBA5, POLR2G, RPL5, TANGO6, MMS19,
TEN1, CENPN, MED6, LSM7, RPL18A, OIP5, ANAPC4, CHERP, SAP30BP, WDR75, RPN1, NUS1, CDC20, PSMC5, WDR12, KIF23, COPS6, GPI, PSMD6, UBE2M, USP36, BRIX1, PHB1, NHLRC2, ALG14,
CPSF3, ORC6, PSMD13, PRPF6, KRR1, ISY1, GET3, ANAPC2, MRTO4, SF3B2, RMP64, RPS24, RACGAP1, RPS14, PPIE, RPS12, POLR1E, FOXD4, NDOR1, CPSF2, TRAPPC8, ZNF830, TUBG1, ACTR2, EIF3E,
METTL14, SRP54, NPLOC4, UBA2, SNAPC2, GNL2, DDX51, PMPCB, RBBP5, SSRP1, HAUS1, RPL7A, LSM6, URI1, TNFSF10, CMTR1, MED17, SNRNP35, POLR3F, GTPBP4, PPAN, RPP30, GEMIN6, TPI1, EMC7,
H2BC11, RPP14, CSTF1, WDR24, PTPN23, COPS3, SMC3, PIK3C3, NUF2, CENATAC, VPS41, HSPA5, EXOSC4, TERF2, MCM4, TOP3A, DARS1, IARS2, NCBP1, NDC80, NOB1, PAX8, NUTF2, NOP14, RPA3,
NAE1, EMC1, LSM8, WDR73, RPL35, EPRS1, ABCE1, ITGAV, AP2M1, SAP18, POLR2K, HARS1, DDX24, DHDDS, ACTR6, HDAC3, SRP14, CHCHD4, PSMD4, DMAP1, TOMM40, CINP, KRI1, IK, PKMYT1,
RFT1, SYMPK, RTCB, GINS4, SART3, EIF6, INCENP, MCM6, PAM16, POLR1H, SNRPC, GTF2H4, AP2S1, RPL37A, PSMD3, NAPA, RPL38, SOD2, POTEG, FBXO5, EXOSC2, POLD1, NAT10, MED26, ILF3,
RPA2, TXN, NHP2, PCBP1, ALG1, LETM1, WDHD1, RAD21, EXOSC5, MCM3, UBR4, WDR3, RPS8, IPO9, PTPMT1, GRB2, PSMB2, UNC50, RPL15, SLU7, VMA12, CRCP, DDX11, TAF7, METTL3,
GTF3A, CCNH, SMC4, RBM39, CSE1L, PSMB7, MED4, NUP133, ERCC2, TERF1, IPO7, KIF18A, SF3A3, THOC7, RPL36, RPL13, PSMC6, POLR2H, GTF3C6, GINS3, RPAP1, TP53RK, BANF1, DHPS, NUP43,
DHFR, PSMD1, THG1L, ELP1, ST20-MTHFS, VPS18, NLE1, TTI1, TMED7, NAPG, RPS27A, THOC3, CKAP5, BRD4, NSA2, NUP93, PGS1, BMS1, EXOSC10, TBCA, MAD2L2, EBNA1BP2, ADAT2, HSPD1, TOMM22,
SHQ1, CTU2, IPO11, CTNNBL1, SMG1, GMPPB, BORA, VPS28, SOCS3, SUPT16H, RPS3A, CENPW, SGO1, EIF2B1, SNRNP27, EIF2B4, SLC25A28, RBBP6, LSM3, UPF1, MSTO1, SMG6, HYPK, FMC1-LUC7L2, PPP6C,
GRWD1, SRSF1, TBL3, PREB, GTF2E1, CDCA5, PRELID3B, NCAPG2, PHB2, SNF8, DERL2, SNRNP40, CDC42, PFN1, RIOK1, PPP1R7, PLRG1, RFC5, AGAP6, RPLP1, RBM19, URM1, TARDBP, GTF2H1, CEBPZ,
ACTR8, CDK9, GOSR2, PTBP1, RPE, CCT5, HNRNPL, SLC35B1, CFAP298, UTP3, ILF2, UTP18, ELP2, POLE3, TTC4, EIF3F, BCL2L1, MED1, MYBBP1A, CRKL, ANKRD20A2P, TUBGCP4, SPTSSA, TAF8, CUL1,
UBA3, GARS1, KCMF1, RBBP4, PMF1, RIOK2, HNRNPM, ZNF559, SYF2, ACTR1A, AQP7, RPL26, SNRNP70, RAD17, PFDN1, SUPV3L1, RRN3, RPL23A, EIF3D, PLK4, SASS6, AQR, SPC25, BOP1, POLA2,
PSMD11, STX5, RPS5, VPS33A, HSD17B12, TSG101, MPHOSPH10, RAD51D, AURKA, PCF11, EFL1, PPRC1, CDC6, USPL1, ATR, AFG3L2, MOCS3, NOP9, PAF1, NUP205, SRSF10, SPCS3, ZBTB11, POLR1F, FARSA,
CHAF1A, MBTPS1, POLR1B, PDAP1, EIF4E, PPP1R11, UBE2I, FARS2, BRF1, TAF5, MRPL12, CMPK1, JAZF1, MAT2A, SNRPD3, GFER, CDH2, PES1, SACM1L, CACTIN, HMGCS1, RAD51C, VIRMA, NSMCE1, GTF2E2,
ZNHIT3, INTS1, GNB1L, COPS4, EP400, STEAP3, GNL3, YEATS4, DNAJC11, PWP1, RIC1, CCT6A, METTL1, BDP1, SKIC8, RPTOR, MRPL43, UFD1, RRP1, TBCC, TIMM9, TPX2, MRPL49, SON, MED7,
VPS51, KAT8, RANGAP1, FDXR, TUBA1C, ANAPC1, PPP1R10, ROMO1, CCT8, TARS2, CHORDC1, CHMP4B, NCOA4, NRBP1, RPF2, TIMM13, PRPF3, ZNF492, INTS14, FDPS, CSTF3, MRPL33, NUP160, POP7, KCTD10,
CDT1, COG1, PSMD2, CEP43, MED22, RPL28, LSG1, DDX23, KRABD5, GET1, MRPS23, DOLK, PAXBP1, RPN2, VPS37A, GRPEL1, NOTCH2NLA, SMNDC1, SMN2, KTI12, INTS5, TBCD, PPP1R15B, VMP1, ANAPC15,
SEC61G, COPS8, TELO2, ESF1, EIF4G2, MAD2L1, TYMS, TTK, PSMD12, GTF2F2, HJURP, EWSR1, EIF4G1, NUP88, GMPS, HIRA, GPS1, SRRM1, GJA3, PLA2G10, EEF1A1, ACTR10, TMEM258, ZNF574, TOP1,
TSPYL5, RRP7A, CTDP1, PPIL1, ZNG1B, STAMBP, POLR2F, MED18, DOHH, SNAPC4, TMED2, PPP1R2, METAP1, PRPF40A, CEP131, DNAAF10, UBE2L3, COASY, PMVK, SNIP1, NRF1, PCID2, UPF2, RTRAF, ZMAT5,
SARS2, CDC37, LTV1, NXF1, UFL1, TOPBP1, PYM1, MRPL57, ARGLU1, METAP2, PSMC1, DDX18, KIN, RBMXL1, THOC1, UFSP2, SLC7A6OS, MED9, FAM86B1, BANP, ZC3H8, WWTR1, MRPL45, ATP6V1D, FAM25G,
SPDL1, NDUFAB1, MRPS21, OR4F4, UBE2D3, SRFBP1, RBBP8, MFAP1, POLR3C, SNUPN, UBE2G2, RPL6, YBX1, STRAP, TSEN54, DDOST, PPIL4, EXOSC3, RPAP2, LARS1, TUBGCP3, PYROXD1, STX18, CDC40, SRP72,
ENO1, SPATA31A6, ANAPC5, PPARGC1B, RGPD6, DCTN3, AASDHPPT, RBM17, ICE2, RPS15, PI4KA, TLN1, GOLGA6A, TSEN2, TRAPPC5, LARS2, XRCC2, ELAC2, TRAIP, PSMB1, COG6, PHAX, IPO13, ZCCHC9, USP8,
FIP1L1, RBM48, EEF1G, VARS2, GTF2A1, WDR1, FAF2, RAB6A, WDR70, MVD, U2SURP, MRPL39, OR5K2, H3C13, BCLAF1, RARS2, WTAP, HMGCR, STN1, RRAGA, NOP53, ZBTB35, MEN1, HMGN2, USP7,
NSMCE3, RTF2, TRPM7, RAD51, RBM28, ABCF1, PDE4DIP, AFG2A, ATF4, BRAT1, RRP15, NAA20, AARS2, PTK2, PPP2R3C, AHCY, RPF1, PSTK, NUBP1, PABPC1, VPS13D, UQCRH, IFITM2, POLR3D, NUP214,
NELFA, RPS2, ATP6V1E1, ELOB, ZCRB1, TOMM20, DIMT1, PSMC4, CCAR1, DIS3, TUBGCP5, COG2, ORC1, TOE1, TRMT61A, MTPAP, 729574, CENPA, SRP68, TAF10, PSMG3, NPAT, LAMTOR3, RAB18, DDX59,
DCTN2, AKIRIN2, INTS7, UTP11, MRPS14, EEFSEC, RPL36AL, POLR3E, EEF2KMT, SUGP1, MCMBP, HGS, CIAPIN1, CHTF8, MRPS11, KANSL3, SART1, HSCB, LRRC37A3, CCNK, KRTAP5-7, RTTN, PGAM1, ESS2, WDR25,
TUBB4B, RARS1, SCYL1, HARS2, CFL1, KDM8, ARMC5, PSMC2, TPT1, CHCHD1, GEMIN7, CYB5B, AHCTF1, AHCYL1, MDM2, DNLZ, TUBB8, GALP, PSMG2, CUL2, KRTAP4-2, RMI1, VPS35, PRORP, NFYB,
DNM1L, NAF1, LSM5, HAUS4, VRK1, UBA52, MED21, RNASEH2C, TIPIN, DPM2, PSME1, NCAPD2, GPX4, ACACA, VEZT, SLC7A5, ANAPC13, ZNF254, EIF3H, CTR9, RPS7, MRPS16, COG7, ZNF317, TMED10,
CHMP7, RPL17-C18orf32, KLC2, DBF4, UBAP1, LSM4, POP1, SIN3A, EPN3, RCL1, LCE1C, NOL7, BNIP1, QRSL1, DDX20, ATP5F1D, LENG8, EIF2B5, MRPL53, MRPL16, DDX27, NAA25, AGAP5, TIMM29, NOL11,
TBC1D3B, NCAPH2, SCD, H2BC13, CFD, CDK6, SF3B6, VPS54, TIMCC, PTPA, SETD1A, WDR46, GEMIN4, RPL41, ATP5F1B, IFITM3, GOLGA6L1, NUDT4, SKA3, ANKRD49, EXOSC7, FXN, ALG8, URB2, MED20,
MRPL10, EIF5A, TIMM22, GTF2H2C, THOC5, PNPT1, DR1, BCAR1, H2BC14, RBAK-RBAKDN, C19orf25, TSEN34, MRPS5, MIS12, ZNF763, MIOS, EXOC5, RGP1, MCM3AP, CCDC86, TTC1, MRPL18, RPRD1B, PSMD8, MRPS24,
TXNL4B, RAB10, NUBP2, HSPE1-MOB4, EEF1B2, EARS2, NELFCD, PRPF4, RFC4, POLD2, WDR83, OR1J1, MED19, TIMM44, CCDC59, HSF1, RBM42, SEC23IP, RNF4, RPL34, DOLPP1, PSMG1, TXNDC17, ZNF236, ALG1L1P,
RNASEH2A, GTF3C2, HNRNPA2B1, RICTOR, HAUS6, ZNF816-ZNF321P, TCOF1, SMG5, RABIF, GGTLC2, SMARCE1, ZNF506, DENR, CDK11A, GTF2H3, FASN, EMC4, YJU2B, GET4, COPS2, GBF1, TAF1B, TRMT5, SMARCB1, CYCS,
SGF29, LAMTOR2, ARPC4, PNKP, ZW10, LAMTOR1, HLA-C, RNF14, NBAS, THAP11, POP4, NKAPD1, PCYT1A, DNAJC8, SLC1A5, NBPF3, RPIA, SPRTN, NUDC, PTCD3, C19orf53, CPSF6, TEDC1, AAMP, CTU1,
MRPS6, NOPCHAP1, VPS52, RHOQ, NDE1, H2AC13, MST1, LINC03124, LAMTOR4, ZNF511, OTOP1, CCDC174, CNOT1, MRPL55, CCT7, SURF6, ZC3H18, ATP6V1C1, GFPT1, KATNB1, TICAM2, ADSL, COG4, MRPL27, NUP98,
OR2T3, TMED8, MRE11, ORC5, ATP5F1E, CAMLG, RCC1L, ESCO2, DPM1, RPS21, ZBTB17, ZSCAN20, CENPH, ACTB, FBXW11, SPTLC2, ARFRP1, HAUS3, KAT5, YAE1, MRPL35, YY1, CRIPTO, MRPL4, SDC1,
RUMY2, INS, CDC73, NUP62, H2BC6, XRCC5, NFYC, SYVN1, NCAPH, ATRIP, CCNB1, RPS27, ETFB, NUCB1, BUB1, ASH2L, SEC62, USP37, NBEAL1, TAF2, HAMP, H2AC12, STRN, SPCS2, CHTF18,
DSN1, ANKRD36, MRPL14, REV3L, UTP25, CAP1, ZNG1C, PFDN5, PARD6B, SSB, MRPS34, CTPS1, LSM11, BAP1, IER3IP1, TPR, NOM1, UBC, UTP23, CDK2, ODR4, CNOT9, INTS13, TPRKB, STARD7,
PARS2, RRAGC, SRF, ACTG1, POLE4, SNRNP48, NEMF, CYP2A13, SDHD, SLC25A10, RMND5A, DHX16, CRLS1, SLC25A26, EMC6, EXOSC1, NPIPA1, NOL8, CWF19L2, MRPL15, RTEL1, TMEM184A, GTF3C1, DLG1, PNO1,
SFSWAP, RPL7L1, CHMP3, NCKAP1, PNN, TBCE, SMC6, OR2M3, PDCD6, TGS1, OR7A17, ARPC3, SUMO2, WBP1L, DPM3, FNTA, POT1, SLC3A2, ARNT, H3-3A, ZNF442, ZNF253, MRPS22, MYADM, BUD13,
TNNT2, H2AC20, DPH1, PPIL2, OR11H1, CLSPN, DDRGK1, EIF4B, DDX19B, EXOSC9, NPEPPS, MRGBP, SPTLC1, RELA, NOC2L, ITGB7, MRPS10, SEC23A, PPP1CB, VPS29, ALG12, PIK3R4, TRA2B, EAF1, DCLRE1B,
ANLN, LRRC37B, ATP6V1H, GFM1, OR2T5, ZNF468, EPAS1, GTF2H2, RPSA, TWNK, SLC2A1, MRPL20, DDX46, POGZ, RPAP3, ZNF284, LSM10, ZFP90, NUCLEOLIN, DDX21, RPP38, NOL12, OR2T29, BTF3, KRTAP10-9,
MYO1H, TMEM167A, SRP9, POLG, MRPS25, ISG20L2, DET1, SDAD1, NOLC1, MRPL34, RNF168, EIF1, TUSC3, EIF5B, MRPS35, THAP7, HECTD1, SRRM2, H2BC4, TFB2M, NUP107, KLF7, C9orf78, SEM1, CWC27,
YEATS2, ZNF382, CARD10, HEMK2, TFAM, VAC14, DPY19L2, CERT1, ZNF14, TRAPPC13, SKP1, PGM3, KIF18B, ATP5MF, MANF, GLMN, TUBA1B, RNF8, OR1D2, RAB7A, LIN52, MRPS27, COX7C, PPY, USP39,
OSTC, ZFP69B, GOLGA8K, XPO5, SEC16A, POLRMT, CTC1, MRPL51, SMARCA5, MRPL41, INTS2, NOS1AP, MRPS12, TAF1A, ZNF638, KANSL2, BCL10, UNC45A, PRKRIP1, CHUK, GPATCH1, NUMA1, CHMP1A, POLG2, YPEL5,
DHX36, PPP4R2, ANAPC10, PPM1E, KIFC2, CFAP20, RPP25L, ILK, STIL, FGF10, CSNK1A1, KDSR, SPDYE1, OLFML3, KNTC1, SPG21, TKT, DNAJA3, MRPS18B, SAMM50, H2AZ1, MED29, ZDHHC17, PTPN11, PC,
DIDO1, EXOC4, MEPCE, EXOC2, DDX6, GNPNAT1, PPAN-P2RY11, BTBD9, PCDH1, TEX10, DPH2, SRP19, OR7D4, BRD2, NDUFS5, GLRX3, TUBB3, EXOC7, TSFM, DCTN4, NBPF15, DYNLL1, C8orf33, PPAT, SEC63,
SRCAP, CLASRP, SUPT4H1, MOG, CENPP, HSP90B1, ARHGAP11A, ORC3, CHGA, RTF1, KAT7, FNBP4, OR4F21, H2AC4, MRPL17, ZNHIT6, CENPC, FAM120A2P, RPL30, ACLY, TADA3, MRPL32, UBXN4, THAP12, GOLGA6L10,
TAF1D, USH1G, ERCC3, CCNC, DOCK7, GMNN, ATG9A, SURF4, CNN2, DPH6, ARRB1, PI4KB, CENPE, NSL1, WBP1, C1D, CDC25B, DDX19A, DDI2, COG8, CEP192, CCDC137, MRPL46, WSCD2, TCERG1,
YTHDF2, NBPF11, UBALD1, PSD4, TSC22D2, CWC25, ADAT3, ZNF676, PARD3, MRPL38, MIPEP, TPP2, PRAMEF5, INTS15, ATP5F1C, TMEM240, CDAN1, DHFR2, FCHO2, LIN54, SP2, MRPL2, PLEKHN1, KRT10, CHLSN,
USF2, COX5A, BRCA2, PDCL, DDX1, OR2T33, NPIPB6, CEP152, ESPN, TM9SF3, SLC7A8, COQ4, PRAMEF6, BRCA1, FRG2, BCAS2, TBP, RHPN1, LIN9, SUDS3, NCOA5, UTP6, MAX, TIPRL, ASB4,
MTG2, MRPS26, MEAF6, ABHD11, TADA1, SLC39A9, MZT1, HNRNPCL1, CYC1, OR2T4, DRAP1, DCPS, FTSJ3, CHCHD2, NGLY1, AIP, DNTTIP2, SRPRA, SYT1, NUP155, ZBTB7A, NUDCD3, SYT15, AURKAIP1, COX15,
EAPP, VPS16, ATXN7L3, GGNBP2, MRPL23, NR2C2AP, TRAPPC2L, EXOC3, KCNC3, GPR17, EFR3A, SIGLEC14, TNPO1, E4F1, GSDMA, CACNB3, PRDM10, PRAMEF17, MIB1, CTAGE9, RNASEK, ZNF629, WDR4, TFDP1, RINT1,
PPP1CA, CMIP, NPM1, C3orf38, NPIPA5, MRPL28, PPME1, GTF2I, TUBA3D, POU5F1B, GOLGA6B, ACIN1, IYD, GOLGA6L6, TUBA1A, DSCC1, ATP6V0A2, MRPS7, PFDN4, UBE2O, HAUS8, HS6ST1, MKNK1, MGAT1, H2AC18,
GTF3C4, MED28, GDI2, NAA35, DICER1, PIGH, GTF3C5, TGFBRAP1, IMPDH1, OR1J4, RAB5C, LPA, NAGLU, BICDL2, ANKRD11, CPNE7, TFIP11, ELOVL1, DAXX, TMCO6, OR8D1, LCN10, CR1L, TBC1D3F, ANKRD17,
SRPRB, TM7SF2, TUBE1, SET, ARID3A, STK11, LURAP1L, PEF1, H2AC6, BRIP1, ACTR3, TRIM49C, GSTM4, VPS39, CMKLR1, WASHC2C, GYS1, RHEB, GAR1, PTCD1, DPH5, PMM2, GNB2, MRPS9, CAD,
RRP36, RANBP2, HCRTR1, CAND1, PDPK1, KXD1, DAP3, EXOC8, TOR2A, TRIM37, CSH2, AATF, UBE2C, TUBGCP6, PDCD5, STAT5A, PDS5A, ATL2, DDX5, PSG8, MTRNR2L8, LCMT1, AMY2A, MED10, ELMO2,
SLC25A3, FAM32A, OR6F1, DDX52, VKORC1L1, TIAL1, PTTG1, OR1E2, KIF2C, SERBP1, MEX3A, SMG7, TTF2, WDR83OS, ARHGAP11B, GOLGA8N, PRKCI, SEPHS1, ZNF335, ARMC6, LTBP3, COX5B, PPIA, GABPB1, ZC3H13,
TNNT1, PRODH, ZNF692, SRRT, JMJD6, INTS6, COL11A2, NSRP1, ACTR1B, HSPA8, EIF3J, CUL3, VCPIP1, KDM2A, TMEM127, ATP5ME, CYFIP1, VCL, EGLN2, ZNF622, HOXC10, SSBP1, ALYREF, GABPA, WDR26,
SEC61B, NELFE, PALM2AKAP2, HNRNPUL2, SGPP1, TGIF2-RAB5IF, TMSB10, MRPS18A, AMD1, POLQ, SKP2, SLC7A1, TRMT10C, EMC2, RPUSD4, IFT70A, ALX3, HMGB1, OR7A10, GLE1, GPAT2, VHL, USP17L5, CEPT1, PABIR1,
OGFOD1, IPO5, EXOC1, FOXM1, ZNF273, RPS19BP1, TEFM, SLC35G6, BCCIP, GSTT2B, SLC25A25, KIFC1, CCNL1, DHX9, CEACAM6, LENG1, TENT4B, ADNP, H2AC14, DHODH, RARRES2, ACD, OGFR, CBX1, INTS10,
PPA2, CPOX, RRP9, FOXD4L6, OR4K1, ELOA3BP, COX17, MELK, NUP153, PRRC2A, KMT2D, KPNA6, WDR59, CYB561D2, RNF40, OR4E2, INO80, ORC4, MED25, MFN2, FAM133B, POC1A, STRIP1, HEATR6, SPRR2F,
DSCR4, SLC20A1, SCAF1, RPL29, TIGD1, SDHAF2, PARP10, KNL1, MAEA, BTF3L4, MAPKAP1, TUBD1, MRPS2, PRR22, GPRIN2, ATP6V0D1, SLC39A5, WDR89, UFC1, TOMM70, CYS1, CENPS, TRMT6

Cells: 786-O (Renal Cell Carcinoma Cell Line)
Setup: Timecourse, 21 Days
Phenotype: cell proliferation
